Organism: Homo sapiens
Source: Enrichr library LINCS L1000 Chem Pert
Set type: genes differentially expressed after treatment with a drug or compound
Resource: https://clue.io/

Up-regulated or higher (41):
ABCC3, ABL1, AK2, ARID1A, ARL2BP, ASAP3, ASRGL1, ATF4, BATF, CALM1, CEP68, CHRDL1, CLASP2, CLCN7, CLN5, CLU, COX7A2, COX7B, CRADD, CRAT, CYP2C9, CYSLTR2, DSG2, DTL, ELP4,
ENSA, EPOR, FRS2, GNB5, HAT1, HBB, MAMLD1, MIA2, NAXD, NOTCH1, PDIA5, PODNL1, POU5F1P4, RASGRF1, SF3B4, TRIM13

Down-regulated or lower (39):
AAGAB ADSL ALG12 ANGPT2 ARHGAP22 ARPC2 ATP2A3 ATP6V0A1 AZI2 BGN BLOC1S1 CAPN10 CEP135 CHST3 COLGALT2 COX7C DSP ELK4 EPS8 ERAP1 GCLC HESX1 HLF INTS9 ITPKC
KCNJ12 KLHL35 KRT31 NCR1 NPBWR2 PMP22 PRPF18 QPCT REX1BD SMC4 SNHG20 TBC1D1 TIMM17B WASHC3

Set: CPC002 HCC515 24H-pd 102807-10.0
